Organism: Homo sapiens
Source: Harmonizome dataset Tahoe Therapeutics Tahoe 100M Perturbation Atlas
Set type: drug perturbation
Association: gene-drug perturbation associations by differential expression of gene following drug perturbation
Measurement: gene expression by RNA-seq

Increased expression (100):
KCNMA1, UACA, TRIO, SEPTIN9, ERRFI1, SMAD3, HSP90AB1, JMJD1C, SUPT5H, PABPC1, ZCCHC7, MYH9, APLP2, DST, MYOF, CDK19, SDK1, RERE, FNDC3B, SBF2, NAV2, PTK2, AKT2, ZNF292, ANXA2,
ENO1, PRELID2, SRRM2, IGF2BP3, SERPINE1, EEPD1, UAP1, ASAP2, ANLN, TBC1D8, AFAP1, USP34, PDE10A, POLR2A, ATXN1, APP, SFTPA2, CRIM1, GPRC5A, ITPR2, ITGA2, PRKDC, ASPH, CMIP, LOC112694756,
SPTBN1, SLC35F3, SPATS2L, BIRC6, MORF4L2, EGFR, HSP90B1, AGAP1, KCNQ5, HSPG2, TBC1D5, PPP3CA, EIF3A, PTPN14, PRRC2A, CALU, RTN4, CENPF, HSPA9, MSN, ANO6, TNS3, KMT2C, BRD2, PSMC4,
YWHAQ, P4HB, AP2B1, MYBL1, NCOR2, SNX14, YEATS2, MACF1, ARHGEF12, KDM2A, EEF2, TM9SF4, FNIP1, RUNX1, ARHGAP32, HNRNPA2B1, OGA, FBL, BIRC2, REV3L, P4HA1, PCBP2, EIF4B, SAMD4B, HSPA8

Decreased expression (100):
- VCL (vinculin)
- RPS16 (ribosomal protein S16)
- ZFP36 (ZFP36 zinc finger CCCH-type)
- TMSB10 (thymosin beta 10)
- PTMA (prothymosin alpha)
- MT2A (metallothionein 2A)
- RPLP2 (ribosomal protein lateral stalk subunit P2)
- RPL35A (ribosomal protein L35a)
- RPS24 (ribosomal protein S24)
- RPS3 (ribosomal protein S3)
- RAP1B (RAP1B, member of RAS oncogene family)
- EGR1 (early growth response 1)
- TPT1 (tumor protein, translationally-controlled 1)
- RPLP1 (ribosomal protein lateral stalk subunit P1)
- TPM1 (tropomyosin 1)
- RPL12 (ribosomal protein L12)
- RPL36A (ribosomal protein L36a)
- LOC102724023 (glutamine amidotransferase class 1 domain containing 3B)
- EXT1 (exostosin glycosyltransferase 1)
- SCD (stearoyl-CoA desaturase)
- RPS27A (ribosomal protein S27a)
- RPS25 (ribosomal protein S25)
- RPS23 (ribosomal protein S23)
- IER3 (immediate early response 3)
- NFKBIA (NFKB inhibitor alpha)
- RPS12 (ribosomal protein S12)
- RPS8 (ribosomal protein S8)
- PDLIM5 (PDZ and LIM domain 5)
- RIGI (RNA sensor RIG-I)
- RPS13 (ribosomal protein S13)
- RPS19 (ribosomal protein S19)
- EIF1 (eukaryotic translation initiation factor 1)
- SMURF2 (SMAD specific E3 ubiquitin protein ligase 2)
- WSB1 (WD repeat and SOCS box containing 1)
- VIM (vimentin)
- RPL38 (ribosomal protein L38)
- FTL (ferritin light chain)
- INTS6 (integrator complex subunit 6)
- PTP4A2 (protein tyrosine phosphatase 4A2)
- UQCRB (ubiquinol-cytochrome c reductase binding protein)
- RPL37A (ribosomal protein L37a)
- ITGAV (integrin subunit alpha V)
- TBCA (tubulin folding cofactor A)
- WWTR1 (WW domain containing transcription regulator 1)
- RPS29 (ribosomal protein S29)
- RPL36 (ribosomal protein L36)
- RPL31 (ribosomal protein L31)
- IFITM3 (interferon induced transmembrane protein 3)
- ANKRD33B (ankyrin repeat domain 33B)
- TM4SF1 (transmembrane 4 L six family member 1)
- RPL9 (ribosomal protein L9)
- S100A6 (S100 calcium binding protein A6)
- RPL34 (ribosomal protein L34)
- RAB7A (RAB7A, member RAS oncogene family)
- ABTB2 (ankyrin repeat and BTB domain containing 2)
- COXFA4L3 (cytochrome c oxidase associated subunit FA4L3)
- RSU1 (Ras suppressor protein 1)
- BMAL2 (basic helix-loop-helix ARNT like 2)
- NFKB1 (nuclear factor kappa B subunit 1)
- RPS21 (ribosomal protein S21)
- NAMPT (nicotinamide phosphoribosyltransferase)
- RPS10 (ribosomal protein S10)
- GNB1 (G protein subunit beta 1)
- NAP1L1 (nucleosome assembly protein 1 like 1)
- ZNF780B (zinc finger protein 780B)
- RPS14 (ribosomal protein S14)
- RPS27 (ribosomal protein S27)
- HLA-B (major histocompatibility complex, class I, B)
- IFI6 (interferon alpha inducible protein 6)
- RAB31 (RAB31, member RAS oncogene family)
- RPS6 (ribosomal protein S6)
- RPL26 (ribosomal protein L26)
- B2M (beta-2-microglobulin)
- NT5E (5'-nucleotidase ecto)
- RPL23 (ribosomal protein L23)
- HMGB1 (high mobility group box 1)
- ARPC2 (actin related protein 2/3 complex subunit 2)
- ZBTB20 (zinc finger and BTB domain containing 20)
- RPL30 (ribosomal protein L30)
- EIF2S2 (eukaryotic translation initiation factor 2 subunit beta)
- H3-3B (H3.3 histone B)
- MSRB3 (methionine sulfoxide reductase B3)
- S100A9 (S100 calcium binding protein A9)
- RPS17 (ribosomal protein S17)
- OSMR (oncostatin M receptor)
- ATP5F1E (ATP synthase F1 subunit epsilon)
- YBX3 (Y-box binding protein 3)
- KLF6 (KLF transcription factor 6)
- UPP1 (uridine phosphorylase 1)
- SERF2 (small EDRK-rich factor 2)
- PLAU (plasminogen activator, urokinase)
- IRF1 (interferon regulatory factor 1)
- EID2 (EP300 interacting inhibitor of differentiation 2)
- SLC25A36 (solute carrier family 25 member 36)
- MYL12A (myosin light chain 12A)
- BAIAP2L1 (BAR/IMD domain containing adaptor protein 2 like 1)
- RHEB (Ras homolog, mTORC1 binding)
- COX6B1 (cytochrome c oxidase subunit 6B1)
- COXFA4 (cytochrome c oxidase associated subunit FA4)
- RPL35 (ribosomal protein L35)

Gene list: Dimethyl fumarate_PANC-1
Dimethyl fumarate perturbation in PANC-1 cell line (Tahoe Therapeutics)
